# MCF7 BOSUTINIB 10UM 24H

Organism: Homo sapiens
Source: Enrichr library Sciplex Drug Perturbation Signatures 2025
Set type: genes differentially expressed after treatment with a drug or compound
Resource: https://jaspar.elixir.no/

Up-regulated or higher (500):
SPNS1, DDX42, AKAP9, RPL37A, CUX1, SLC25A36, SPINT2, METTL16, DNM1, SLC7A2, EEIG2, ASAP2, IARS1, ACACA, NCK1, CST3, CSNK2A2, SAMD12, SEC24A, KDM5B, MPP7, TPCN1, TGOLN2, P2RX4, TRPM7,
RBM47, SHANK2, KPNA6, TFDP2, CCT4, ELOVL6, APOD, RPS20, PLEKHM3, DST, MAP4, RPS21, LYPLA1, NPEPPS, SNED1, GNS, ELF3, COPB2, EIF4B, MARK3, SYDE2, KDM2A, LRPPRC, SLC3A2, CFDP1,
CIRSR, ERBB3, PPP2R5C, IER3, ARHGAP12, ATP6V0E1, CLASP2, ZSWIM6, CELF1, COG5, PPM1D, MYO16, GFPT1, PPM1H, COX6C, NLK, TACC2, LITAF, YBX3, ASCC1, RPL15, TM7SF2, ZNF394, PTEN, ERGIC1,
DPY19L4, CLMN, MECP2, FAM107B, PPP2R2A, PKIB, PDE8A, ST3GAL4, EAPP, AKAP13, RPL6, HERC1, DSG2, LAMA4, PLD3, ZMYND11, NIPAL2, GRN, SND1, ZNF236, RPL35A, PRKCH, PTP4A1, IFI6, ESYT2,
OSBPL1A, SLC39A10, LARP4B, PTPN1, FDPS, MLLT10, AVL9, PTPRN2, CPE, APPBP2, TFF1, MYO9A, NCOA2, RPS15, RPS12, LAMTOR1, RPS9, KDELR2, YME1L1, CBR4, PAWR, RNF115, RAPH1, DLG5, RPL28,
TAOK1, PRDX5, DSCAM, JMJD1C, GPR107, HDAC8, RAD51B, LPGAT1, CLU, ITM2C, B2M, SLC35F5, AARS1, LGALS3, PSD3, HOOK2, PRPF40A, ATP6V1G1, TENM3, ZNF148, CARMIL1, FAU, MBTPS1, PKP4, FOXP1,
WASF2, ITFG1, NCOA1, RPL19, TOGARAM1, LYPD6B, RPL13A, BCAS1, TMCC1, GRB2, CALR, UPP2, NFE2L1, BBX, BCAS3, SKIC3, SPDEF, ANKRD17, RPS27A, LDLRAD4, RAD51C, ANKIB1, NFX1, NAV1, PIP5K1A,
CEP350, SEMA3B, RPS14, SVIL, IWS1, RAB6A, RPL10A, CTNND1, FAM193A, EXOC1, EPHA6, ACTG1, TRIM33, COG7, RHPN2, MRPL13, AOPEP, CDC42BPA, RALGAPA1, CCDC125, MAPKAP1, HDLBP, KMT2E, UBQLN1, CLTC,
SLC39A6, SLC35E3, SEC22A, DOP1B, SLX4IP, ICA1, DIPK2A, ELP2, APMAP, TMEM192, EPB41L1, SH3BP5, TRIP12, UBR1, CCDC47, RHOBTB3, FDFT1, INTS2, RPS6, ATP6AP1, CRADD, GRHL2, PTPRF, CACNB2, SQLE,
NR3C1, RBL2, TNRC6B, PRXL2A, RPL18A, RPS17, STC2, CCNI, XIAP, SETDB1, RPL3, RPL35, ATP6V1A, HLA-E, CHD6, RNF216, DENND4A, PCYOX1, DYNC1H1, RPL29, VWA8, PHC3, MLEC, STARD13, TM7SF3,
N4BP2L2, ACSS2, PPP2R5E, NUCB2, USP32, SRGAP1, BABAM2, TKT, SGMS1, CDYL, ATF7IP2, SEPTIN9, WIPF1, MCC, ZFYVE9, TERF2IP, NUMB, ROCK2, ATXN2, DCAF7, ZKSCAN1, NCOR2, RPL21, R3HDM1, PTPN13,
FXYD3, KANTR, MBD5, FCHSD2, TAOK3, AMOTL1, GOLGB1, WWP1, ARFGEF3, MTDH, TAF1, NBEAL1, PIEZO1, DENR, CLDN3, HIVEP3, TMSB10, MIA3, TMBIM6, UBE2D3, DNAAF9, IER5L, TTC28, STK38, KRT81,
FGFR2, BRWD3, AK8, TAB2, NUFIP2, TBL1XR1, AREL1, TENT2, LRCH1, AFF4, BRWD1, ENOSF1, HNRNPA0, PSMA3, FHIT, PREX1, PPDPF, EPRS1, SCD, TTC39C, TMEM135, TAPBP, HIBADH, NSD1, TRIM37,
SYNJ2BP, PBX1, BMERB1, NPC2, IBTK, RPL31, RPL37, RPS8, APTX, DMXL1, DCDC2, HMGCR, RPS2, SPAG9, ARB2A, KCNK6, CUL2, ARFGEF2, LNX1, IGF1R, THOC2, KIF16B, UGCG, FOXN3, STX8,
SF1, SIPA1L1, CHPF, RPL32, COPA, TMEM131, PSMD1, BAZ2B, SHROOM3, CTSA, FLNB, HMGCS1, LMNB2, TOB1, OGA, RPL12, FTL, SRPK2, CFAP97D1, PIK3C2A, SLC26A2, EXOC4, SLC25A1, MARCHF6, SETD7,
MTUS1, CACNA1D, WDR70, MVD, TTC3, RPL11, RSL24D1, IMMP2L, UBR5, SUMF1, RPS24, ELF2, UST, ERC2, PHF21A, FASN, GOLGA4, DIP2C, ACYP2, RPL18, RPL36, BDP1, UBE2H, MAP7, RPS18,
FLNA, SGPP1, MICU1, VIRMA, PCED1B, PCDHB16, ATXN3, ATXN1, PLIN3, REV3L, UBC, PAN3, TENT5A, ACIN1, RPS6KA2, FBXW11, MED13L, HSP90B1, TLK2, TBC1D5, MAP3K8, HEATR6, UBA6, KSR2, ZHX2,
RORA, XBP1, MMAB, SMCHD1, ATXN7, BASP1, PDCD4, SLC7A5, MON2, KAT6A, S100A14, RPS13, SMURF2, MLPH, LRBA, UPF2, ITPR2, COPB1, LMBR1, ANKRD28, ESRP1, RPL34, STK40, MDM2, CANX,
KAZN, MSMO1, ENSA, KIF21A, DHCR7, ELAPOR1, LARGE1, KMT2C, N4BP3, ATP5MC2, HECTD4, SPIRE1, CERS6, EEF2K, WWOX, WSB1, NEMF, TRIM4, RPS29, CNNM2, UPK2, ALCAM, RACK1, RPS19, VPS13D,
TSLIG1, FTH1, GK5, DENND2C, POLR3A, IDI1, INSIG1, FNBP4, KIAA1217, DICER1, TMEM131L, CHST12, CREM, RBM6, RPS11, KLHL36, NEDD9, DCAF5, RPL7A, NPC1, CSDE1, RPS3, EIF4G3, COBL, GON4L

Down-regulated or lower (497):
OSBPL10, CCND1, VAV2, RASA2, NPAS3, DAAM1, RAD21, SPTBN2, SLC1A5, SFXN2, TMEM64, CDT1, CD58, HNRNPR, CHLSN, ABL1, ESR1, CDYL2, CA12, FKBP4, ATP11C, GPHN, ZMYM2, PCDH7, FKBP5,
JARID2, PTBP1, TUBA1B, RHOA, TPX2, RRM2, SRRM2, CASZ1, TMED8, HS3ST3A1, HMGB1, MKI67, IGSF1, ARHGAP11B, PPIF, AGAP1, LLGL2, MYBL1, TJP1, PSMC5, MAP4K3, BCL2, CCT3, SETD5, FUT8,
PARD6B, TCF7L2, SMYD3, ZNF718, BRI3BP, SLC38A1, DGKH, TGFB2, CD164, RPS23, EEA1, DNAJC22, EIF2AK2, TSPAN14, CALCR, PRDX2, TMX4, NAALADL2, EGR3, SYT12, DTNA, TLE1, FAM174B, CENPP, CASK,
SNX29, PLXDC2, ACSL3, TRIM28, MAST2, RBM15, TUG1, ATRX, USP22, MGAT5, CORO1C, SIDT1, TIAM1, MGP, MGLL, ZFAND3, ERRFI1, TOP1, BRCA2, EEF1A2, DHDDS, GREB1, BPTF, DNAJC1, CPA6,
JUP, CACNG4, PHB2, H3-3B, TMOD3, TMPRSS4, SDK1, SACK1B, EZH2, ABAT, TSTD1, RAPGEF1, PACS1, PATJ, MCCC2, KYNU, NECTIN2, EYA2, TMEM150C, MYBL2, GFRA1, PSMB5, STK38L, SMC4, NRF1,
NRP1, PTPRG, MRTFA, HACD2, PLEC, NCOA3, EIF5AL1, TUBB4B, PMEPA1, HNRNPH1, IQGAP1, GNB1, PA2G4, PRR11, NCAPD2, NUCKS1, ABCF1, SLC38A2, CENPE, EEF2, ERCC6L2, AREG, STMN1, DEK, YWHAQ,
ATP2B1, RBL1, EIF4G1, APBB2, PHIP, SLC25A5, SYNCRIP, NF1, PCMT1, KIF5B, TTC6, PRSS23, CLSPN, NVL, FAF1, IDH2, QKI, MSH3, NT5C2, CLTB, PTGES3, MTHFD1, TRAPPC9, H2AZ1, DHX9,
RHOD, WDHD1, YWHAZ, PITPNC1, CREBBP, ASPM, CBX3, STAT1, MLLT3, THSD4, MYH9, ECE1, SERPINA3, GPC6, YWHAB, SMIM44, HDGFL3, EVL, GPR137C, ITGB4, NHSL1, PLCB1, RAB31, NHERF1, PCSK6,
TANC2, SEMA3C, UBN2, INPP4B, ZNF217, ANK3, AMZ1, DNAJC5, NUP98, KANK2, ATF7IP, CSE1L, HSPB1, FZR1, CCSER1, NHS, HECW2, RNF168, ANKS1B, CXXC5, CANT1, HID1, NR2F2, MYH14, PKM,
CCDC137, MELK, CTSD, HACD3, CFAP44, GLI3, ASF1B, RPS6KA3, OAZ1, TMEM164, SLC12A2, GALNT6, GAPDH, PAPSS2, PARD3, CADM1, RBPMS, VMP1, ATXN7L1, VAV3, TMPO, PARD3B, PTTG1IP, AGO2, SYTL2,
MYOF, PARP1, STIL, RDX, KRT18, BMPR2, IGFBP5, DYNC2I2, GALNT10, RALY, SLC24A3, UBL3, VPS72, GPRC5A, ARHGAP35, NECAB1, NRCAM, ADIPOR2, ACTN1, FOXM1, ADNP, SYNE2, FARP1, KPNA1, SRPK1,
SPTBN1, DNMBP, SPRED2, NOS1AP, RAB11FIP3, WDR20, NAP1L1, POLD3, TET2, PRLR, DDRGK1, SULF2, LURAP1L, NAA25, BCAP31, CDKAL1, LY6E, SERINC5, NEBL, MICAL3, PRICKLE2, DOCK1, UTRN, RBM4, ZNF765,
MCM4, ULK1, FANCL, PRKCE, PPP3CA, SMIM14, TMTC2, GATA3, PLEKHA6, TBC1D8, FANCI, RBBP6, MAP3K20, NRIP1, CLSTN1, SKA2, FN1, XRCC5, ENO1, NSD2, BRIP1, NIBAN2, ARID5B, ELOF1, IRS1,
ATAD2, MCM7, RUNX1, LRP1B, PPP1CA, TSC22D2, COBLL1, TPM4, TMEM132A, AGR2, SLC6A14, HAUS1, ADCY1, PERP, NFIB, PPM1E, THADA, RNF24, DIAPH1, RAD18, ILF3, TRUB2, HMCN1, KNTC1, SUCO,
SHISA9, LRIG1, PRRC2C, SHPRH, MYO5C, ITGAV, AHNAK, HNRNPU, HNRNPAB, MYO1B, RERG, POLA1, SET, MAP3K1, KRT8, S100A10, GDI2, KPNB1, HNRNPD, PTPRE, CDV3, CUEDC1, TRIO, NCAPG2, DLC1,
KPNA3, FRMD5, EXOC2, XRCC2, NUP153, JPT1, DCP2, SLC9A1, XPO4, SLC25A25, PBX3, MYO1D, HS6ST3, SKIL, HELLS, HSP90AA1, TCF12, DDHD1, ADCY9, BAG3, CAMTA1, CKAP2, PPA1, PPM1G, TPM3,
SPTSSB, EZR, CADPS2, ARTN, ARL15, FANCA, RANBP17, BMP7, CENPF, FUS, CBX5, ARHGEF12, ZMYND8, ABHD2, NTN1, BRD4, EMP2, ZSWIM5, KIF4A, SCUBE2, THBS1, TSEN2, MASTL, ABCC3, MALRD1,
YWHAG, TOM1L2, CTXN1, KIF20B, BAZ1B, ZNF804B, USP37, FKBP1A, EGR1, CELSR1, CYRIB, GMPS, SIPA1L3, PRKAR1B, PRKCA, CALM2, MAST4, LYST, SMAD3, TPI1, SFPQ, CLSTN2, ALKBH5, RPRD2, TOP3A,
KIF15, NCKAP5, TOPBP1, DHTKD1, SHROOM2, FAM234A, H4C3, DOCK4, ANLN, BRCA1, DIAPH3, BICD1, RMND1, POLE2, SCMH1, MTHFD1L, SMC1A, S100A11, PKN2, SNX6, CLIC4, HCFC1, PTPRK, RASGRP1, PCNT,
CTNND2, QRICH1, BSG, XPO5, SCCPDH, BLM, TUBD1, CUL3, TNPO2, LMNB1, CRYBG1, SMARCC1, UGDH, NOLC1, UBTF, HNRNPA2B1, DNMT1, CHD4, PRKDC, NUP188, TNK2, LRRFIP1
